NFE2L2 KO MOUSE GSE18344 CREEDSID GENE 965 UP
Mus musculus (genes given as human orthologs), ChEA3 benchmark signatures

Content: genes that go up after a single transcription factor is knocked out, knocked down or overexpressed (GEO study)

Genes (98):
- CCDC68 (coiled-coil domain containing 68)
- ITGBL1 (integrin subunit beta like 1)
- MALT1 (MALT1 paracaspase)
- IDI1 (isopentenyl-diphosphate delta isomerase 1)
- VEPH1 (ventricular zone expressed PH domain containing 1)
- GBP6 (guanylate binding protein family member 6)
- NLRC5 (NLR family CARD domain containing 5)
- ILDR2 (immunoglobulin like domain containing receptor 2)
- GOLT1B (golgi transport 1B)
- CNTRL (centriolin)
- IFIT2 (interferon induced protein with tetratricopeptide repeats 2)
- MBD2 (methyl-CpG binding domain protein 2)
- CHIC2 (cysteine rich hydrophobic domain 2)
- TCEANC (transcription elongation factor A N-terminal and central domain containing)
- DHDH (dihydrodiol dehydrogenase)
- TASP1 (taspase 1)
- RERG (RAS like estrogen regulated growth inhibitor)
- YWHAZ (tyrosine 3-monooxygenase/tryptophan 5-monooxygenase activation protein zeta)
- KRT15 (keratin 15)
- RGCC (regulator of cell cycle)
- TEX26 (testis expressed 26)
- BMP2 (bone morphogenetic protein 2)
- DDX60 (DExD/H-box helicase 60)
- CALCB (calcitonin related polypeptide beta)
- IFIH1 (interferon induced with helicase C domain 1)
- F3 (coagulation factor III, tissue factor)
- MYL6B (myosin light chain 6B)
- PLSCR2 (phospholipid scramblase 2)
- ATP7A (ATPase copper transporting alpha)
- AKAP5 (A-kinase anchoring protein 5)
- ARMCX5 (armadillo repeat containing X-linked 5)
- EGFL6 (EGF like domain multiple 6)
- ESM1 (endothelial cell specific molecule 1)
- ARAP2 (ArfGAP with RhoGAP domain, ankyrin repeat and PH domain 2)
- CCL8 (C-C motif chemokine ligand 8)
- TFPI2 (tissue factor pathway inhibitor 2)
- TC2N (tandem C2 domains, nuclear)
- S100A14 (S100 calcium binding protein A14)
- CXCL10 (C-X-C motif chemokine ligand 10)
- BEX4 (brain expressed X-linked 4)
- XAF1 (XIAP associated factor 1)
- DNM3OS (DNM3 opposite strand/antisense RNA)
- ABHD1 (abhydrolase domain containing 1)
- FST (follistatin)
- ANKRD37 (ankyrin repeat domain 37)
- EFHD1 (EF-hand domain family member D1)
- PPARGC1A (PPARG coactivator 1 alpha)
- RAMP3 (receptor activity modifying protein 3)
- GDPD3 (glycerophosphodiester phosphodiesterase domain containing 3)
- OFD1 (OFD1 centriole and centriolar satellite protein)
- STEAP4 (STEAP4 metalloreductase)
- RAI2 (retinoic acid induced 2)
- GCC2 (GRIP and coiled-coil domain containing 2)
- TMEM88 (transmembrane protein 88)
- CCR1 (C-C motif chemokine receptor 1)
- ITLN1 (intelectin 1)
- TSPAN3 (tetraspanin 3)
- PSMD6 (proteasome 26S subunit, non-ATPase 6)
- ITGB8 (integrin subunit beta 8)
- CCL11 (C-C motif chemokine ligand 11)
- FGF18 (fibroblast growth factor 18)
- TNC (tenascin C)
- PCDHB3 (protocadherin beta 3)
- TTPA (alpha tocopherol transfer protein)
- CDHR1 (cadherin related family member 1)
- PRMT8 (protein arginine methyltransferase 8)
- CFI (complement factor I)
- ADAP2 (ArfGAP with dual PH domains 2)
- DMBT1 (deleted in malignant brain tumors 1)
- PLXNA2 (plexin A2)
- UTS2R (urotensin 2 receptor)
- RPL17 (ribosomal protein L17)
- CTLA4 (cytotoxic T-lymphocyte associated protein 4)
- GTPBP4 (GTP binding protein 4)
- SEMA3D (semaphorin 3D)
- FZD4 (frizzled class receptor 4)
- RBM46 (RNA binding motif protein 46)
- MNDA (myeloid cell nuclear differentiation antigen)
- NDNF (neuron derived neurotrophic factor)
- FXYD4 (FXYD domain containing ion transport regulator 4)
- SEMA3A (semaphorin 3A)
- CALML3 (calmodulin like 3)
- RBM45 (RNA binding motif protein 45)
- SPIN4 (spindlin family member 4)
- GOLM2 (golgi membrane protein 2)
- POP4 (POP4 ribonuclease P/MRP subunit)
- GRP (gastrin releasing peptide)
- OVGP1 (oviductal glycoprotein 1)
- SLC6A14 (solute carrier family 6 member 14)
- OCEL1 (occludin/ELL domain containing 1)
- CX3CR1 (C-X3-C motif chemokine receptor 1)
- SP4 (Sp4 transcription factor)
- CXCL9 (C-X-C motif chemokine ligand 9)
- FAP (fibroblast activation protein alpha)
- GAN (gigaxonin)
- ISG15 (ISG15 ubiquitin like modifier)
- MXRA7 (matrix remodeling associated 7)
- RGS1 (regulator of G protein signaling 1)
